Organism: Homo sapiens
Source: Enrichr library RNAseq Automatic GEO Signatures Human
Set type: genes differentially expressed between conditions of a GEO RNA-seq study

Up-regulated or higher (250):
ABCB6, AC009014.3, ACP3, ACTC1, AHSA1, AKAP12, AL513523.1, AL513523.2, AMOT, ANLN, ARHGAP18, ARHGEF26, ARL4A, ARRDC3, AURKB, AXIN2, BAG3, BORA, BSCL2, BUB1, BUB1B, C18orf54, C5orf34, CACYBP, CADM1,
CALR, CCDC13, CCDC150, CCNA2, CCNB1, CCNB2, CCSAP, CDC20, CDCA3, CDCA8, CDH2, CDKN3, CEMP1, CENPA, CENPE, CENPF, CEP152, CEP55, CEP83, CHORDC1, CKAP2, CKAP2L, CKS2, COTL1, CPA6,
CPAP, CREBZF, CRELD2, CRYGS, CSRP2, CTBP2, CTD-2369P2.12, CXCR4, DBF4, DDX39A, DEFB1, DEPDC1, DKK1, DLGAP5, DMC1, DNAJC2, DYNLL1, DYNLT2, EDIL3, EEF1A1P19, EIF5A2, ENY2, EPM2AIP1, FBXO30, FHOD3,
FKBP10, FKBP4, FKBP7, FSD2, FST, FSTL1, G2E3, GLRX5, GNAI1, GRM7, GTF2H2B, GTF3A, H1-2, H2AC18, H2AC6, H2BC12, H2BC12L, H2BC5, H3C10, H4C15, H4C8, H4C9, HAUS3, HHEX, HJURP,
HMGB2, HMMR, HPS3, HSP90AA1, HSP90B1, HSPA1A, HSPA1B, HSPA4L, HSPB1, HSPH1, IGFBP2, INHBB, ISL1, JAKMIP3, KBTBD8, KCNJ8, KHDRBS3, KIF11, KIF14, KIF18A, KIF20A, KIF23, KIF2C, KIF4A, KLRC2,
LGR5, LHX1, LIMS2, LOC102724560, LOXL2, LOXL4, LRP11, LYPD1, MAB21L2, MANF, MCAM, MEIS1, MEX3B, MIS18A, MIS18BP1, MT1E, MT1F, MT1X, MT2A, MTFR2, MYBL1, MYL9, MYLIP, NAALAD2, NARF,
NEK2, NOTCH1, NPNT, NPPA, NRP2, NTS, NUF2, NXPE3, ORC6, OSR2, P3H2, PARP2, PBK, PDLIM7, PDRG1, PFKFB3, PHLDA2, PIF1, PIR, PLEKHH2, PLK1, PLK4, PNN, POLE4, POLR2I,
POLR2L, POU3F2, PRC1, PRPF39, PRPS1P2, PSRC1, PTTG1, RBM38, RGPD5, RGS2, RLIG1, RNASEH2C, RP11-124L9.6, RP11-326C3.16, RP11-33O4.2, RP11-468E2.1, RP3-468K18.6, RPS6P25, RSRP1, RTN4RL1, RUMY2, RUMY4, S1PR3, SACK1D, SAP30,
SERPINA7, SERPINI1, SGO2, SIPA1L2, SLAIN1, SLC25A12, SLC30A1, SLC38A4, SLC43A3, SLF1, SLIT2, SMC4, SPDYE10, SRRT, STIP1, STK17A, TACC3, TAGLN, TENT5C, TMEM59L, TPX2, TREX1, TRIM59, TRIM6-TRIM34, TRIM9,
TROAP, TTC14, TTK, TUBA4A, UBE2C, UBQLN2, UQCC3, VAMP1, ZFAND2A, ZNF10, ZNF296, ZNF30, ZNF326, ZNF331, ZNF367, ZNF442, ZNF559-ZNF177, ZNF569, ZNF625-ZNF20, ZNF654, ZNF680, ZNF695, ZNF724, ZNF8-ERVK3-1, ZNF85

Down-regulated or lower (250):
RPL17-C18orf32 RP11-162P23.2 LGALS2 SI EHF CDRT15P14 FMOD IL2RG USP54 ANTXR2 KMT2D SERPINA2 PPAN-P2RY11 BNIP5 OAS1 FCAMR C1RL ITGB8 CSF3R GPR75-ASB3 C3P1 MALRD1 CLCN5 HMGCS2 HMCN1
AMACR LRBA TSSC2 KYNU IHH NEO1 SYT7 SERPINA6 SLCO2B1 MAP7 CTD-2550O8.5 CCRL2 ITPR3 LRRC66 ACE2 PLG PLTP TRIM40 UNC93A PARM1 PRDM1 MAPK8IP2 ALOX12B ATXN1 TRANK1
SEMA3B KRT17P8 GLT1D1 PECAM1 SLCO2A1 ADGRG6 COL2A1 RP11-1280N14.3 TFF1 C3orf80 CEACAM6 CLDN2 HPSE2 MGAM2 SLC39A4 C11orf86 CD244 GABRA2 TNFSF4 GALNT5 MBOAT4 FSTL3 LPGAT1 ANXA13 AVPR1A
POU2AF1 RP11-50E11.2 ALDOB PIGR ADGRB3 MISP CCR5 MGLL TFEC CEACAM1 RGPD1 MYO1A FAM186B PRR5L PTPRN2 PGLS GGT1 CTSO TMEM140 CASP16P TMEM38A ZBTB32 IFI35 PVR AC002310.11
AGR3 RAB37 TECTB CYP2A7 SLC51B MR1 OAS3 HOGA1 UGT2B27P UGT2A3 CYP2C19 AL135787.1 FUT2 TENM2 SMPDL3B HAPLN4 FRMD3 TNN SDCBP2 TFF2 PLB1 RP11-544M22.13 DUSP5 VILL RIN2
CFTR GATM SLC17A4 PDE3A CDH17 TDO2 CYP2C9 CHGB CYP2C18 SERPINE1 MYO7B SLC23A1 PEAK1 PALM2AKAP2 COL9A2 KRT15 AC009133.22 TMEM184A DIO1 BRINP2 BCAS1 EGFR ARHGAP45 SMAP2 GUCY2C
THSD7A PKP3 UGT8 CHSY3 CYP3A5 NOX1 RP11-529K1.3 NHERF4 SETBP1 CRB2 HLA-DMB RP11-140L24.4 BTN1A1 PKDCC APOA4 CKMT1A ROS1 DCHS1 CYP2S1 CCR2 UCN2 RAMP1 ARSD GUSBP9 SACK1H
ALDH1A2 TMEM198 RP11-720N19.1 RBP2 ARL14 UGT2B15 SLC19A3 URAD ECM2 SLC6A19 UGT2B11 PLXDC2 CA4 PRSS22 LCP1 ADGRG7 SLC22A4 SLC26A3 MICAL2 MAPK4 PAG1 AADAC GPX2 BANF1P2 ACSL5
CRISP3 GLYATL1 HSD3B1 GPRC6A ANAPC1P1 HOXD4 S100A9 ARHGAP9 DMKN LGALS3 GBP3 ST6GALNAC1 SLC7A7 MTND4P20 AC027682.1 CCL20 FAM20A SEC16B BSPRY MPV17L MYH4 EMC10 CDKN1A LIPC TUBAL3
SPOCK2 VNN2 BCL2L14 TSPAN8 APOA5 TAB3 TMEM144 RAB4B-EGLN2 IGSF23 TMEM102 F2RL1 AC010970.2 PRR15L CLDN4 GSTA2 MEP1A FOLR1 CDC42BPG RAB27B CUBN SERPINC1 AGR2 HEPH CD300LF RASGRP3

Gene list: Facilitates Quantitative Isl1 Regulated GSE77958 1
Study: GSE77958
